Set: betaxolol-4608
Species: Homo sapiens
Database: Harmonizome dataset CMAP Signatures of Differentially Expressed Genes for Small Molecules
Set type: small molecule perturbation
Association: gene-small molecule associations by differential expression of gene following small molecule perturbation
Measurement: gene expression by microarray

Increased expression (97):
A4GALT, ACAN, ADRA2C, AGRP, ALPG, APOB, BEX1, BGN, BRD7P3, CACNG4, CARD10, CDC42BPA, CDK2, CHRNA3, CNGB1, COL3A1, COX6A2, CYP2C9, CYP2W1, DDX28, DKKL1, DLGAP1, DLX2, DSC1, DTNA,
ELSPBP1, ENTPD1, EPO, EPYC, FUT6, FXYD2, GNG4, GREM1, H3C7, HBB, HNRNPH1, IBA57, IHH, KCNJ5, KIR2DS4, KLHL22, KLK12, KLK3, LOXL3, MAP3K8, MINDY1, MLANA, MTRF1L, MUC4, MYL11,
NEIL1, NPPA, NR2E3, OR7E24, PARM1, PDE11A, PDE4C, PDGFB, PML, POLR2J4, PPP2R1B, PPP2R5A, PRDM2, PRPH, PRY, PSG3, PSG9, RET, RIMS3, RNF6, RSPH14, SCAMP1, SCGB2A1, SENP7, SGK2,
SH2D1A, SIDT2, SLC16A4, SLC5A12, SRD5A3, TAS2R8, THOC5, TLE4, TM4SF1, TMEM40, TRD, TRMT44, TSHR, TSKS, TSSK2, UNC93A, UPK2, VPS13A, WDR62, YIF1B, ZBTB18, ZNF471

Decreased expression (98):
AAAS, ABCB8, ADPRM, ALKBH4, ANKFY1, AP1AR, AP1S1, ARHGEF1, B4GALT2, BACE1, BAG4, BRAF, CBX7, CCDC106, CDT1, CGA, CGREF1, CIDEC, CISH, CLDND1, COLGALT2, CORO1A, DCAF4, DEAF1, DNAJC28,
DTX2, EGF, EN2, ETNK2, FAAP24, FADS2, FCGRT, FHIP2B, FLCN, GLS2, GMIP, GPR3, GRAMD1B, H1-0, H1-6, HERC3, HIRA, IFIT2, IGFBP2, INF2, IPPK, KDM5C, KIAA0753, KIAA1549L, KIFC1,
KRT75, KRT8P12, LOC202181, LRIG2, LYPD1, MAP7D1, MBTPS2, MOGS, MVP, NDP, NDUFAF7, NT5M, NUDT13, OTUB2, PACSIN3, PALM, PCOLCE, PHC1, PKN1, PLAC8, PLCB3, PLCD1, POLE, POLR3D, PTK7,
RASA2, REEP4, RFWD3, RPS6KA4, RRAGB, SIRT6, SLC12A9, SSBP3, STAG3L4, STARD13, STK16, TIMM50, TUBA3C, TUT1, UNKL, USP20, XPNPEP3, XRCC2, XRCC3, ZNF227, ZNF253, ZNF767P, ZSCAN26
